# Impact Pnn Alternative Corneal GSE73060 1

Organism: Homo sapiens
Source: Enrichr library RNAseq Automatic GEO Signatures Human
Set type: genes differentially expressed between conditions of a GEO RNA-seq study

Up-regulated or higher (250):
AARS1, ABCG2, ABL2, ABLIM1, AC013461.1, ADAM19, ADAM9, ADAMTS6, ADORA2B, ADSS2, ALDH1L2, ALDH3A2, ALKBH8, ALPK2, AMMECR1, ANKRD22, ANTXR2, ANXA10, ANXA3, AP005901.1, AREG, ARHGAP26, ARHGAP5, ASNS, ATF4,
ATG4A, ATP2B1, ATP2B4, ATP2C2, ATXN1, B3GNT2, BACH1, BCAR3, BMAL2, CAB39, CAPN2, CARS1, CBR4, CCAR1, CCZ1, CD44, CD55, CDC6, CDH13, CEACAM6, CEMIP, CEMIP2, CHST11, CLCN3, CLIP1,
CLMP, CLPTM1L, CNGB1, CNTN1, CSGALNACT1, CSNK1A1, CTSL, CWC27, CXCL8, DCBLD2, DDX59, DENND1A, DNAJC10, DSC2, DSCAM, EDEM3, EFNB2, EGFR, ELL2, EML5, ENDOD1, ENOX1, EPRS1, ERCC4, EREG,
FAM20B, FAM91A1, FBXO45, FERMT1, FGD6, FIG4, FUCA1, FYB1, GADD45A, GARS1, GFM1, GFPT2, GMFB, GOT1, GPAT3, GPCPD1, GPT2, GTF2F2, GTPBP4, GULP1, HBEGF, HECTD1, HSPA9, HTRA2, IFRD1,
IL1A, IL24, IL33R, INTS13, ITGA2, ITGA6, JAG1, KIF5B, KRT6A, LAMA3, LAMA4, LAMB3, LAMC2, LARS1, LHFPL2, LRRC8A, LRRFIP1, LRRFIP2, LURAP1L, MACC1, MALT1, MAOA, MAP1B, MAP4K4, MAPK13,
MARS1, MCFD2, ME1, ME2, MGST1, MICAL2, MMP1, MMP10, MMP13, MTHFD1L, MTHFD2, MTIF2, MTX3, MYH15, MYL12A, MYO1B, MYO1E, MYOF, NAA50, NARS1, NDRG3, NEDD1, NEDD4L, NEFL, NPAS2,
NQO1, NT5E, NUFIP2, OSGIN2, PALLD, PERP, PFDN2, PHKA1, PHLDA1, PKIB, PLAUR, PLK3, PLPP4, PMAIP1, PPID, PPIF, PRNP, PSAT1, PSMD1, PTHLH, PVR, PXK, RAB8B, RAB9A, RABL3,
RALB, RALGPS2, RAPH1, RCN1, RDX, RNF14, RNF6, RTCA, RUNX2, RYR2, S100A16, SACK1B, SARS1, SBDS, SBNO1, SCRN1, SEMA3C, SEMA7A, SERBP1, SERPINB2, SERPINB5, SETBP1, SETD7, SH2B3, SH3RF1,
SHMT2, SLC16A2, SLC1A5, SLC20A1, SLC25A36, SLC28A3, SLC35D1, SLC37A2, SLC38A1, SLC44A1, SLC7A11, SLC9A7, ST14, STC2, STEAP3, STK17A, STX3, TARS1, TGFA, TIMP1, TM9SF3, TMEM154, TMPRSS11E, TMTC2, TNFRSF10A,
TNIK, TNPO1, TRBC2, TRIB3, TRIM55, TRMT10A, TXNRD1, UBA6, UBC, UNC5C, UPP1, VEGFA, VIPR2, WARS1, WDR12, WDR47, WWC3, XPOT, YARS1, YRDC, YWHAZ, ZHX2, ZNF365, ZNF460, ZNF608

Down-regulated or lower (250):
ABCA4, AC011043.1, ACAT2, ACSF2, ADAM22, AFF1, AKR1A1, ALPP, ANKRD10, ANO2, ANXA8, ANXA8L1, APOL1, APOL2, APOL3, ARHGEF17, ARID5B, ARL17B, ARL6IP6, ATP6V1B1, ATP8B2, AURKB, BBS1, BCAM, BCAS1,
BDKRB2, BICC1, BIRC5, BTBD3, C14orf132, C3, CA11, CALB1, CARD16, CASP1, CBLB, CCND2, CCNL2, CD24, CD70, CDCA3, CDH5, CEP70, CFH, CFI, CLEC7A, CLIP4, CLK4, COBL, COL9A2,
COMMD2, CTSF, CYBRD1, CYP51A1, CYTH3, DAPK1, DAPK2, DENND11, DEPDC7, DHCR24, DHRS3, DIO2, DLK2, DNAJC22, DNHD1, DRAM1, EBP, EDIL3, EEIG2, EFNA1, ELF3, EMP2, EPS8L2, ERV3-1, EXO1,
FANCD2, FAT3, FDPS, FGD3, GABRE, GABRP, GBP3, GGH, GSDMB, H1-2, H1-4, H1-5, H2AC21, H2AC8, H3C1, H4C13, HDAC6, HDX, HEG1, HLA-V, HMGCS1, HMGN3, HRK, HSD17B7, HSD17B7P2,
HYI, IFIT2, IFITM1, IFITM3, IGF2BP2, IGFBP5, IGFL1, IGFL1P1, IL7R, INHA, INHBB, INSL4, IP6K2, IPO5P1, IRF1, ITFG2, ITPRIPL2, KCNE4, KIF15, KIF22, KITLG, LCN2, LDB1, LIMCH1, LRCH2,
LRP2, LRRIQ1, LSS, LUC7L, MAGED4, MAML2, MAPK8IP3, MBTD1, MDK, MLF1, MOK, MORF4L1, MOV10, MPDZ, MRNIP, MSI2, MT-CYB, MT-ND6, MTRNR2L12, MTRNR2L4, MTUS1, MVD, MYT1L, NEDD9, NFIB,
NINJ1, NINL, NMU, NNMT, NOL4L, P3H1, PARP14, PBXIP1, PCGF3, PCSK9, PDP1, PDXDC2P, PHKA2, PHKG2, PIAS1, PLAAT4, PLAC8, PLCG1, PLEKHA6, PLEKHH2, PLK2, PNKP, PNN, POLD1, PPT1,
PRSS23, PRXL2A, PSMB10, PSME2, PTPN13, PXYLP1, RAB42, RAP2B, RARB, RARRES1, RASSF2, RBBP9, RBMS2, RECQL4, RGL3, RIMKLB, RNF207, RP11-255H23.2, RP11-488L18.4, RP11-885L14.1, RPS15, RRP7BP, SALL2, SCARA3, SCNN1A,
SFXN5, SGSM3, SHFL, SLC1A3, SLC39A1, SMOC2, SPG7, SPTB, SQLE, ST8SIA4, STARD9, STEAP4, STMN1, SYCP2L, SYDE1, SYT17, TGM1, TINCR, TMEM139, TMEM170B, TMEM67, TMOD2, TMPRSS3, TMPRSS4, TMSB15B,
TMT1A, TNFAIP2, TNFSF10, TNFSF9, TNS1, TNS3, TP53, TP53I11, TRIM56, TRPV6, TSPAN2, UBA7, UBD, UBE2L6, UGT8, VGLL1, WDR54, WDR86, WDR90, ZBTB8B, ZNF107, ZNF117, ZNF254, ZNF33B, ZNF362

Study: GSE73060
